# CDK4 CYP27B1-2F

Organism: Homo sapiens
Source: Enrichr library LINCS L1000 CRISPR KO Consensus Sigs
Set type: genes differentially expressed after knockdown, knockout, mutation or overexpression of the named gene
Resource: https://maayanlab.cloud/sigcom-lincs/#/Download

Up-regulated or higher (248):
PPM1A, SLIT1, TCN1, NMB, SIRPA, YME1L1, PLCB1, SLC47A1, RBM47, HERPUD1, AHCYL1, CLIP1, CFI, CSF2RB, RANBP9, TCAF1, GNA13, HSD11B1, AK4, PLOD2, ANXA1, CEMIP, SLC6A14, DCXR, MTHFD1,
BBOX1, RGS4, EML4, SLC4A1, FLRT3, HSD17B6, ARPP19, RAB23, MAPK14, PDZK1IP1, DENND1B, DNAJA3, RSL24D1, CDK14, MAPKAPK2, APOBEC3A, CLEC7A, CCL18, ALDH1A1, PRTN3, LCP1, DMXL2, AP1S1, SOX4, CYP26A1,
ID4, PGD, G0S2, GPR37, KLF7, OSBPL11, ACVR1B, ALOX5, DKK1, MMP12, SLC16A1, PSAP, KDM3A, CALML3, CSTA, GATM, VNN1, BTG1, SERPINA1, BLNK, ANXA2, TFPI2, PILRB, FGF13, IPO7,
BCAT1, IRS1, HACD3, PUM2, HBB, SALL1, LTA4H, HMGCS1, MAPK13, IPO13, ITGAM, CA2, ASXL2, POLR2I, BCL6, AQP9, DIPK1A, HLA-DQB1, KIF14, ACAT2, TFDP2, GLYAT, ATP6V1D, TPD52L1, AMOTL2,
BHLHE41, IL2RG, TRIM22, WNT5A, STAG1, EZR, CSRP2, GLUL, TFDP1, EXOC5, TPBG, TERF2, FLNA, CCNB2, PSAT1, CDC50A, NEBL, BCL2A1, AKR1C3, ASNS, NAV2, SFTPC, RNH1, NRP1, NCK1,
DHRS3, ETNPPL, SLC7A7, NAB2, HLA-DQA1, MNDA, CEACAM6, TFAP2C, S100A9, AZIN1, CTSH, CRYAB, NEO1, GJA1, DHCR7, PAK6, ITFG1, BCAR3, NFKB2, FCER1A, ARID5B, RIDA, GPI, SEMA4A, PPL,
CDH3, CORO1C, IGSF6, DHDDS, DCTN4, ALDH5A1, GSTA4, SLC14A1, ACTN1, ELL2, KIF23, RFX5, DHCR24, TPK1, POU2AF1, IDE, SLC18A2, SRSF1, DDAH1, GHITM, SCD, S100A12, C4BPA, CHI3L1, SLC27A2,
EIF4B, CSF3R, PALLD, FOXG1, RHOB, SLC15A2, ADAM10, NFATC3, BACH1, IL33, CANX, KPNA4, BEX1, ALDH3A2, RAD23B, DLD, MATR3, DNAJB9, KCNJ15, TLR4, WAC, ALOX15B, CADPS2, DPYSL3, FCN1,
HLA-DOB, TNFRSF11B, NMD3, GNAQ, CAMP, TYMP, IFNGR1, RASGRP1, SLC25A37, ANXA3, DUSP5, ECHDC1, ELANE, CITED2, S100A8, HK3, CBX5, SEC14L1, SULT1C2, STC2, RASA4, TP63, CST1, TFPI, P3H2,
NCF2, DLG1, DRAM1, CAV2, CYBB, TRAM1, HIPK3, CCNB1IP1, PDGFC, CLEC4A, SLC31A2, AZU1, PNMA2, PLBD1, FBP1, P2RY13, CADM1, TRIP6, THEMIS2, ST6GALNAC2, GLUD2, CIAO3, PRDX2

Down-regulated or lower (246):
A2M, ABCA8, ADAT1, ADCY9, AEBP1, AFP, ALDH1A3, AMPH, ANGPT2, ANXA4, APBB2, APOD, ARF4, ARHGEF40, ASAP2, ASPN, ASS1, ATF3, ATP1B3, ATP5F1E, BBX, BCHE, BEX3, BEX4, BRD2,
BRINP3, BST2, C3, CACNA1A, CASP2, CAVIN3, CCDC92, CDC20, CDH1, CDH19, CDK2AP1, CDKN1C, CDR2L, CH25H, CHCHD7, CHGA, CKMT2, CLGN, CNIH4, COL10A1, COL15A1, COMP, COQ8A, COX7A1, CPNE1,
CRISPLD2, CTNNB1, CTNND1, CTSK, CYCS, CYTL1, DCLK1, DDX39A, DDX3Y, DEGS1, DIMT1, DLK1, DOCK10, E2F2, EIF1AY, ELF4, ELK3, ELN, ENG, ENPP1, EPHA3, EPYC, ERG, FABP1, FABP5,
FAM114A1, FAM162A, FCGBP, FKBP9, FOLR1, FRZB, FXYD1, FXYD5, GAL, GALNT2, GALNT3, GALNT7, GAS1, GIMAP6, GLS, GNAS, GNG11, GOLGA8H, GOLM1, GPR17, GPX1, GPX7, GRIA2, GSK3B, GTPBP8,
HERC5, HNRNPL, HOXD1, IFI35, IFI6, IFIT1, IFITM2, IFITM3, IGF2BP3, IKBKE, IKZF1, IL6R, INPP5A, INSM1, ISG15, ISYNA1, ITGAE, ITGB1BP1, ITM2A, ITM2C, JAG1, JAM3, KLHL41, KRT14, KRT20,
L1CAM, LAT2, LGALS1, LGALS3BP, LGR5, LIMCH1, LPAR6, LRRC15, LRRN3, MAMLD1, MAN1C1, MB, MBP, MCAM, MDK, MEF2C, MLF1, MRPS2, MT1M, MTERF3, MXRA7, MYO6, NCAM2, NEFH, NES,
NID2, NINJ2, NKX2-2, NLRP2, NOTCH1, NPTX2, NR4A2, NSG1, NSL1, NVL, NXN, OGN, OLFM4, OLFML2A, OSR2, P3H4, P4HA1, PCNA, PCOLCE2, PDGFD, PDGFRA, PDGFRL, PDLIM3, PDZD2, PEG3,
PGF, PLAAT1, PLAC8, PLAT, PLXNC1, PLXND1, PNOC, PODXL, PRELP, PRR5L, PTCH1, PTDSS1, QPRT, RABAC1, RABGAP1L, RASIP1, RBP1, RCAN2, REEP1, RGS1, RGS16, RNF144A, RRAD, RSAD2, RUNX3,
S100A2, S100B, SCUBE2, SELENOW, SEMA6A, SERPINA3, SERPINB6, SERPINF1, SETMAR, SFN, SFRP4, SHQ1, SLC20A1, SLPI, SOX10, SOX11, SPON2, SPP1, SRPX, SST, STAB1, STIMATE, STK10, SYNM, TAX1BP3,
TBC1D16, TCIM, TENT5A, TIMP4, TMEM255A, TMSB15A, TNFSF4, TNNI2, TNNT3, TOB1, TOX3, TSPAN7, TXNIP, UGDH, UGT2B17, USP7, VPS37B, XYLT1, ZBED8, ZNF329, ZNF586
